Gene set: Dnajc7 KO mouse GSE56557 sample 2694
Species: Mus musculus
Database: Enrichr library Gene Perturbations from GEO
Study: GSE56557
Set type: genes differentially expressed after knockdown, knockout, mutation or overexpression of the named gene
Resource: http://www.ncbi.nlm.nih.gov/geo/

Up-regulated or higher (210):
5830468F06Rik, 8430428J23Rik, Aadat, Aass, Abcd3, Acaa1a, Acot1, Acox1, AIM1, Akip1, Aldob, Angptl4, Apoa2, Apoa4, Por, Asl, Tat, Atp1a1, Atp5f1a, Atp5f1b, Atp5f1c, Atp5mc3, AY036118, Azgp1, Bcorl1,
Bmf, Bnip3, Cct5, Cdk5r2, Cdo1, Cebpb, Cebpd, Chchd2, Cidec, Cisd1, Cox17, Cox6a1, Cox7a2, Creld2, Csad, Ctsl, Cyp2b9, Cyp2e1, Cyp3a13, Cyp4a14, Cyp4a31, Cyp7b1, Dbi, Dcaf12l2, Dctn3,
Ddit4, Dennd3, Dpf1, Dtx4, Eef1a1, Eef1b2, Egfr, Ehhadh, Eif4ebp3, Emc7, Emsy, Exosc1, F2, Fabp1, Fau, Fbl, Fbp1, Fbxo31, Fgg, Fgl1, Fh1, Gadd45g, Gast, Gm13112, Gm9757,
Gng5, Got1, Gpcpd1, Grhpr, H1f10, H2-Eb1, H3f3b, Hacd3, Hamp, Hgd, Hint1, Hoxc5, Hprt1, Hsf1, Hsp90aa1, Hsp90b1, Hspa5, Hspa8, Hspe1, Igfbp1, Ik, Inhca, Insig2, Itgb3, Izumo4,
Junb, Jund, Klf2, Krt18, Ldha, Lpin1, Map1lc3b, Mcts1, Mdh2, Mfsd2a, Mknk2, mt-Co2, mt-Nd4l, Mt1, Mt2, Mug1, Mup3, Mup4, Mup5, Mup6, Nceh1, Ndufa8, Ndufb11, Ngdn, Nlrp2,
Nnmt, Nsmce4a, Nudt4, Nudt7, Or13p10, Or9s14, Pak6, Pck1, Pex16, Pex39, Pgam1, Pgk1, Phb2, Phyh, Pi4k2a, Plin2, Plin5, Plk3, Pnpla2, Pole4, Rbp4, Ppp1r3g, Prelid3b, Psma2, Psma5,
Psmb4, Pyy, Rab30, Rab5if, Rack1, Ran, Rcl1, Rdh12, Retreg1, Rgs3, Rhot2, Rnf125, Rpl10, Rpl11, Rpl12, Rpl13a, Rpl23, Rpl37a, Rpl9, Rplp1, Rplp2, Rps12, Rps16, Rps27, Rps27a,
Rps4x, Rps7, Saa1, Saa2, Saa3, Selenbp1, Selenbp2, Serinc3, Serpina1b, Serpina3k, Serpina3m, Serpinc1, Sf3b2, Sgk1, Slc20a1, Mup1, Slc25a47, Slc37a4, Sqstm1, Stag2, Sult1e1, Tbrg1, Tfap2e, Tmbim4, Tmed9,
Tnfrsf1a, Tpt1, Trp53inp1, Tspan31, Tubb2a, Txnip, Ubxn1, Uqcrq, Urah, Vdac3

Down-regulated or lower (390):
C4bp, Ubc, Nadk, Slc10a1, Cmtm6, Cd302, Gstm3, Hsd3b7, Uqcrc2, Smlr1, Cfhr4, Acat1, Rps2, Asgr2, Slc47a1, Hrg, Kng1, Tmbim6, Uqcrh, B2m, Cth, Mgrn1, Adh1, Serpina6, Sec14l2,
Ltbr, Ech1, Sc5d, Cyp3a25, Maob, Akr1c6, Bphl, Cat, Ugt2a3, Apoa5, Serpinf2, Hp, Ass1, Trf, Ndufa13, Qdpr, Ttc39c, Serpinf1, Exosc5, Cyp3a11, Cox14, Glo1, Mug2, Taldo1, Msrb1,
Grb7, Aldh2, Pcbd1, Cyp2d26, Slc38a4, Serpind1, Ppa1, Mtarc1, Dmgdh, Bhmt2, Cyp4f14, C8g, Ctsh, LOC102633540, Dcaf11, Apoc1, Sdr42e1, Nfic, Etfa, Gckr, Rpl18a, Gcdh, Or6c216, Ugt2b37, H2-Q10,
Cyp2d10, Romo1, Mgst1, Cox5b, Trp53inp2, Acaa2, Ces1c, Apoc4, Meiob, Adh5, Snap47, Pgrmc1, Cyp2j5, Gpd1, Cyp4v3, Acadm, Ftl1, Itm2b, Scp2, Fam47e, Cyp2c54, Gys2, Pygl, Perp, Pipox,
Afm, Col4a6, Ubb, Agt, Zyx, Fmc1, Akr1c20, Agxt, Cyp3a41a, Hsd17b4, Etfdh, Vtn, Crtc3, Rgn, Scd1, Apoh, Nr1h4, Lect2, Lpo, Gpt, Pou6f2, Dbp, Hsd17b10, Ddt, Angptl3,
Cyp2a4, Rpl7a, Mat1a, Cyp2c37, Oat, Pomp, Hagh, Lars2, Bhmt, Cox7c, Acat2, Sardh, Pcbp1, Cfhr2, Gsta3, Ugt1a6b, Hpx, Sod2, Esd, Gabarapl1, Serpina1e, Ambp, H2bc4, Cyp3a16, Fam110a,
Anapc13, C2, Arhgap35, Fgb, Cfb, Gstp1, Plpp3, Rsrp1, C8a, Ces1f, Col18a1, Gsx1, H2-Q4, Psen2, Sqor, Saa4, Abat, 4933406C10Rik, 9230112J17Rik, Acaa1b, Iigp1, Pah, Mlycd, Agmat, Hmgcl,
C87436, Txn2, Cyp2d9, Man2a1, Echs1, Gchfr, Cox4i1, Slc27a5, Or5w20, Pecr, Sar1b, Foxh1, Alas1, Selenop, Reep6, Brd2, Mmaa, Tlr9, Zscan10, Atp5pf, Ifi27, Apof, Mrpl14, Sohlh2, Cfh,
Etfb, Amy1, Slco2a1, Apoe, Hal, Apon, Uqcr11, 4921534H16Rik, Fetub, Glud1, Gstz1, Amacr, Asgr1, Gc, Mymk, Aldh1l1, Smdt1, Dhcr24, Snord33, Echdc2, Bkgd, Cyp2a5, Pgm2, Sirt3, Adk,
Proc, Apol9b, Igf1, Nat8, Ndufb9, Myl6, Lsr, H2-Q2, Sult2a8, Dexi, Slco2b1, Pon1, Gatd3a, Rnase4, Upb1, Cmbl, Cox6c, Ces1g, Akr1c19, Cp, Naprt, Cyp3a44, Ddx5, Cyp2c40, Cfhr1,
Rdh7, Leap2, Acat3, H2-D1, Abcg5, F10, Ces1d, Or5b21, Mpc1, Suclg1, Ndufb7, Clu, Wfdc21, Akr1c13, Prodh2, Rfc4, Pnpo, Msmo1, Got2, Apoa1, Ece1, Hoxc4, Mbl2, Id3, Hsd11b1,
Slc38a3, Pigt, Uqcrfs1, Ifitm3, 0610005C13Rik, Prdx6, Sult1a1, Plg, Hs6st1, Lamp1, H2-T10, Cpt2, Pzp2, Slc31a1, Uox, Ndfip1, Gpx1, Cpn2, Otc, H2-Q7, Nme2, Ugt2b5, Or8k17, Sra1, Cxcl12,
Pramel52-ps, Acadvl, Gstm1, Ndufs3, Txn1, Gsta1, Suox, Cyp4f15, Rpl41, Stard10, Pcyt2, Camsap2, Inmt, Ppp1ca, Rps23, Prodh, Ldlr, Gcgr, Ces3b, Dgat2, H2az2, Hc, Rps27l, Retsat, Lap3,
Gstt3, Sds, Fth1, Coxfa4, Aldh6a1, Pigr, Phyhd1, Cyp2d34, Tspan12, Cd1d1, Sprr2k, Cfi, Rarres2, Aldh1a7, H2-T23, Tfr2, Sprr2b, Abcb11, Pafah2, C4b, Scrt2, H3f3a, H2-Q5, Ces1e, Acot13,
Pcmtd1, Zfhx2, Phlda1, Gls2, Pxmp2, Chchd10, Cyp2c23, Rnaset2b, H2-M2, Slc25a10, Aifm1, Ctsb, Naa60, Sdhd, Cyp2c29, Gnmt, Nat8f1, Khk, Surf4, Ndufb10, Park7, Erdr1x, Ephx1, Cyp2d12, Oaf,
Golt1a, Oaz1, Ugt2b38, Apom, Hebp1, Nipsnap1, F12, Acbd4, Cyb5a, Sord, Erg28, Aldh1a1, Cyp2f2, Rida, Dpys
